Organism: Homo sapiens
Source: Harmonizome dataset Tahoe Therapeutics Tahoe 100M Perturbation Atlas
Set type: drug perturbation
Association: gene-drug perturbation associations by differential expression of gene following drug perturbation
Measurement: gene expression by RNA-seq

Increased expression (100):
HYCC1 TRA2A COL6A3 ERRFI1 RTN4 ARRDC3 TOP2A ANLN B2M ELL2 ITGB1 FAM13A TPX2 HMGB2 DSCAM ZNF292 MEF2A MAP4K4 SLC2A3 FOSL1 ATP13A3 ERO1A HIVEP2 FXR1 APOLD1
SGO2 RLIM RNF24 PRRC2C SFXN1 ARL6IP1 SOD2 RAB8B RAD21 HSP90AB1 ZNF207 FTH1 CALM2 MARCKS PTN NOP58 EGLN1 FRMD6 KIF20B ZNF451 CENPE TLN1 PDIA6 PJA2 PUM1
RBM39 CNOT1 NPM1 ZCCHC7 SH3KBP1 H3-3B H2AZ2 TRIO UBA6 BACE2 CDC27 P4HA1 MBD5 USP15 AP1G1 CADM1 SRP54 FNIP1 CTNNA1 PDIA3 RLF CAPZA2 KMT2E ARHGAP32 PCBP2
KIF2C FHIP1A TXNRD1 EIF1 HNRNPR MARCHF6 YWHAE TMEM39A TPM3 SRRM2 PPP2R2A ARHGAP29 CD109 HNRNPC GPBP1 TENT5A CCDC14 CDCA2 PTBP2 UGCG DCP2 MATR3 RHEB MSN SAMD4A

Decreased expression (100):
TGFBI HSPA5 HSP90B1 FN1 TIMP3 TMEM158 COL1A1 COL5A1 VIM HLA-B TMSB10 EGFR F3 ENO1 PSD3 HIPK2 RRBP1 GLIS3 VDAC1 NRXN3 HLA-C MT2A VCL HM13 ROBO1
ZMYND8 SERPINE1 PID1 NAV1 JARID2 TPT1 SERPINE2 RPL37A ZSWIM6 CAVIN1 TRIM56 HLA-A DPYD RALY RPL34 PRSS23 WSB1 GCC2 COL7A1 S100A10 HIP1 RPL37 COL6A1 TFPI ZFAND3
FAM20C LGALS1 GAPDH PLOD1 IGFBP3 SPDYA MACF1 DNAH11 CDK12 ABLIM3 ATG7 GNB1 RBMS3 RPS23 CANX SEMA5A PRKCA YEATS2 IMMP2L CAPN2 FTL EXT1 FLOT1 FMNL2 P4HA2
STC2 AKAP9 RPLP2 YWHAG GFPT2 OXR1 RERE BMPR2 UGP2 SNX14 GBE1 RPS25 TRPC4AP RNF216 ENO2 SLC25A37 SIL1 TANC2 FGFR1 APAF1 ATP5F1E CTSB TAX1BP1 EGR1 RPLP1

Set: Phenylephrine (hydrochloride)_SW 1088
Phenylephrine (hydrochloride) perturbation in SW 1088 cell line (Tahoe Therapeutics)
